Htt Gain of function by knock in of htt cag repeat length-7/45 mouse GSE26001 sample 1626
Mus musculus, Enrichr library Gene Perturbations from GEO

Study: GSE26001
Set type: genes differentially expressed after knockdown, knockout, mutation or overexpression of the named gene
Resource: http://www.ncbi.nlm.nih.gov/geo/

Up-regulated or higher (402):
Cnn1, Trim47, Plk2, Micu3, CLCA4, A130012E19Rik, Jun, Tead3, Gm3373, Plekhg2, Calcoco2, Fgfr2, Ca2, Tars1, Mtmr12, Dsp, Gm16233, Serpinb9b, Alyreffm10, Mir17hg, Eppk1, Rhpn2, Dhps, Prss8, Ninl,
LOC100504348, Schip1, 9230114K14Rik, C430003N24Rik, Peg10, 2610528J11Rik, 8030447M02Rik, Esrp1, D3Ertd740e, Nlrp9b, Dusp5, Acsl5, Lipo1, AI415730, Smoc1, Atrx, Folr1, Krt19, P3h4, Mael, Emb, GM3626, 9530006C21Rik, Rhbdf1, Phlda1,
Nnat, Herc4, Uty, Dpysl3, Ccn2, Pmel, Magec2, Adrb2, AA409587, Lpar4, Prag1, F3, Setd7, Slc12a4, D230040J21Rik, Cldn6, 9930031P18Rik, Slc6a1, Trp53inp1, AI195381, Ifitm3, Pramel13, D030002E05Rik, Klf7, Dgka,
Nrep, BC046401, AI661453, Tes, Cdkn1c, Capn2, Mir22hg, Tnfrsf12a, C77648, Thbs1, 1700023H06Rik, Col4a2, Card10, 4930447C04Rik, Zmym6, Ca4, Sema3e, AU018740, Slc39a4, LOC552882, Ift70a1, Aass, Shroom2, Plin2, Nrk,
AI480624, Crabp2, Tmem47, Plk3, Rhox9, Prrg4, C77673, 2810040C05Rik, F2r, Lefty1, Gm4274, Pepf, D1Ertd564e, Tek, Lad1, Tspan2, Klhl13, AW046287, Bmal2, Sptbn4, Rif1, Mok, Sertad4, Anxa1, L2hgdh,
Coch, A130064L14RIK, Suclg1, 2900054C01Rik, Glod5, Fnbp4, Kcmf1, 9130221J17Rik, Gm19544, Dusp4, Pml, D2Ertd640e, Klf6, Bmi1, Zp3, Tcstv2c, Gm16136, Myef2, Tes3-ps, Pdzd4, Itm2a, Ceacam20, Slc16a6, C130015C19, A130010C12Rik,
Nefl, D2Ertd173e, 5830469G19Rik, Shb, Zscan4a, Zswim6, Eif1ad8, H19, D9Wsu74e, Pim2, Bbx, 4432414F05Rik, Cdc42ep3, Tgoln1, Irak3, Sall2, Eda2r, Slc25a24, D7Ertd143e, AA408650, Lrp2, Strn3, Gm19710, Smtnl1, Gadd45g,
Galnt7, Cald1, Amotl2, Snhg3, Golph3, Cth, Il17b, Prom1, Tcf7l1, 6430537I21Rik, Cdkn1a, Trim2, LOC100504708, Fst, Knl1, Serinc5, Trmt11, B930025B16Rik, W91776, C77370, Tmcc3, Mthfd2l, Cds1, Calml4, Krt18,
Bpnt2, Stard8, Bnipl, Sestd1, Spta1, A730059M13Rik, 2210017G18RIK, 3010003L21Rik, Flnb, Vgll3, Rlbp1, Stx3, Malat1, Arap2, Abca1, Ccn1, B230214O09Rik, Fgf15, Pls3, Mt4, Slc27a2, Elovl1, Gsn, Shroom4, Rnd3,
Pkdcc, Zfp946, Chd2, Rprm, LOC73899, Bmerb1, Fos, D8Ertd51e, 2210409E12Rik, Rab25, D530037H12Rik, Clmb, Dcxr, Pole4, Plcxd1, Fbxl18, Tmem54, Arl4a, Fndc3c1, Scarb2, Gt(ROSA)26Sor, Spink1, Cenpe, Gbp2, Ddx6,
Bscl2, Selenop, Arhgap8, Cd24a, D9Ertd306e, D15Wsu126e, Pex2, Gm20274, Ino80c, D430013B06RIK, E330018D03RIK, 7030407O06Rik, Ftx, Notch3, Mep1b, D13Ertd787e, Lonrf1, Dpys, Mrc1, D19Ertd409e, Phldb2, Cdc50b, AU015836, Mme, Ano9,
Pou3f1, Gm2897, Gpr4, D5Ertd798e, Id2, Gm9564, Chd9, C130073F10Rik, Mctp2, Chka, Tmem150a, 5830427D02RIK, Jmjd1c, Dnmt3l, Diaph2, Kcnk1, D10Ertd755e, Lgals1, Eif1ad6, Krt8, Tmem79, Otx2, Fggy, Sox11, Dok2,
Fzd2, Ap1m2, Enpp3, Sfmbt2, B230213L16Rik, Rnf128, Fkbp10, 1110059G02Rik, 2610027H17Rik, 9930017N22Rik, Slc35d1, Ahnak2, Lpar6, Ltb, Syt11, Icosl, Cbr3, Prss23, D230044B12Rik, Tspan6, Tagln, Sub1, Alg13, 8030494B02RIK, Arl4c,
Naprt, Usp39, Cldn7, Snhg14, Cldn4, Wt1, AW493563, Tpm1, A430102J17Rik, Frmd4b, Neurod1, Arhgef5, Efnb2, Dppa3, Resf1, Lrpap1, Id1, Serpine2, S100a6, Prex2, B430203I24Rik, D230019N24Rik, Lpp, Pitx2, Pxdn,
Patl2, Anxa3, Gpx8, Tgoln2, Gm19313, Ddx3y, D5Wsu152e, Lmo4, Wnt7b, Slc23a1, H1f2, Duxbl1, D030029J20Rik, 9630010G10Rik, Abcb1a, Usp17la, Rab30, Perp, Sack1h, Nme3, Mtx3, Smad6, Adgrl2, Acta1, Slc40a1,
Dnmt3b, A930004J17Rik, Cnn2, Fgfbp1, Slc25a31, AU021025, Rhox6, Myl9, Plpp3, Csrp1, Pdpn, Amotl1, Qser1, C130057M05Rik, Thbs3, Spdyaos, Ly6a, Nefm, Plaur, A430108E01RIK, Tmem40, Commd3, Serping1, Fbxl3, 9530029O12Rik,
Ugt8a, D13Ertd37e

Down-regulated or lower (198):
Igsf21 Sdr39u1 Fbxo2 Ampd3 Rasa3 Zfp423 Hal Septin1 Nup188 Pelp1 GM10047 Hebp1 Parp16 Pck2 Lix1l Tmem218 Klf15 Creb3l1 Fthl17-ps1 Igsf8 Sox21 Hap1 Anpep Ccnd2 Gsta3
Fdx1 Bcap29 Fyn Zbtb8b Ntpcr Calb2 Smarcd3 E2f2 Snhg6 Dcp1a Igf2bp3 Chchd10 Ggact Ccng2 Rnf31 Crabp1 Gm21283 Bag3 Lrrc31 Dzip1l E2f8 Kank4 Cmtm3 Ripk3 Mad2l2
Mras Armcx6 Myh3 H4c3 Tmem98 Chac1 Zfp775 Prr5 Trf Mymx Slc7a1 Inhbb 1700097N02Rik Egln1 Hk1 Wfdc2 Cisd3 Map1lc3a Tns1 Tbx3 Atp1a3 Atg9a Bahd1 Cd302 Stmn3
Herpud1 Jdp2 Pdxp Zfp449 Tle5 Chpf Fhod3 Acbd6 Gli2 Sult4a1 BC028528 Acp5 Klf4 Tcf15 Atp6v0e2 Esrrb Frmd4a Vegfa Scml2 Echdc2 Dennd4b As3mt Socs3 Kit Morn4
Dnajc12 Tubb2a-ps2 Tgfbi Papss1 Ppm1j Tmem181b-ps Cfap126 Smim19 Cotl1 Scd2 Ormdl3 Ctrl Usp21 Arrb1 Rab29 Map10 Bmyc H2az2 Rara Itpka Map7d2 Ca13 Aff1 Ndrg4 Dynll2
Acbd7 Slc18b1 H2-L Arpin A2m Egln3 Xlr4c Gmpr Myo1f Gpsm3 Klf2 Cpt1a Scd1 Tekt1 Me1 Sfrp1 Pycr1 Smtnl2 Sema4a Fbxo31 Pgbd5 Nkx6-3 Parvb Spire2 Hspb6
Morn2 Sema5b Abcb6 En2 Bahcc1 Sdhc Cpn1 Tfeb Casp8 Sipa1 Hscb Slc39a11 Ly75 Ift70b Eva1b Adgrd1 Sh3bp1 Xlr3b Dlgap3 Zfp61 Ggt1 Cryl1 Enpp5 Notum Tex14
Wfs1 Gosr2 Nupr1 Msc Dap AI835735 Nadk2 4930529C04Rik Kif26a M1ap Fzd5 Pla2g15 Rtl6 Thy1 Gbx2 Tmem59l Cobl Six1 Elovl2 Ntn1 Aurkc Zc3h3 Kdelr3
